Organism: Homo sapiens
Source: Enrichr library LINCS L1000 Chem Pert
Set type: genes differentially expressed after treatment with a drug or compound
Resource: https://clue.io/

Up-regulated or higher (51):
- ABCC3 (ATP binding cassette subfamily C member 3)
- ANPEP (alanyl aminopeptidase, membrane)
- ARL3 (ARF like GTPase 3)
- ASPN (asporin)
- BID (BH3 interacting domain death agonist)
- CADM1 (cell adhesion molecule 1)
- CD200 (CD200 molecule)
- CD44 (CD44 molecule (IN blood group))
- CDH1 (cadherin 1)
- COL1A2 (collagen type I alpha 2 chain)
- COL3A1 (collagen type III alpha 1 chain)
- COL5A2 (collagen type V alpha 2 chain)
- FABP1 (fatty acid binding protein 1)
- FKBP3 (FKBP prolyl isomerase 3)
- FYB1 (FYN binding protein 1)
- HAPLN1 (hyaluronan and proteoglycan link protein 1)
- HOXC10 (homeobox C10)
- HS3ST3A1 (heparan sulfate-glucosamine 3-sulfotransferase 3A1)
- IGFBP2 (insulin like growth factor binding protein 2)
- IGFBP5 (insulin like growth factor binding protein 5)
- ITGA4 (integrin subunit alpha 4)
- ITM2A (integral membrane protein 2A)
- KCNMA1 (potassium calcium-activated channel subfamily M alpha 1)
- MAGEA12 (MAGE family member A12)
- MAGEA3 (MAGE family member A3)
- MAGEA6 (MAGE family member A6)
- NTS (neurotensin)
- PAM (peptidylglycine alpha-amidating monooxygenase)
- PFN2 (profilin 2)
- PKIA (cAMP-dependent protein kinase inhibitor alpha)
- POSTN (periostin)
- PRKCI (protein kinase C iota)
- PSPH (phosphoserine phosphatase)
- RBP1 (retinol binding protein 1)
- SATB1 (SATB homeobox 1)
- SDC2 (syndecan 2)
- SEL1L3 (SEL1L family member 3)
- SELENOW (selenoprotein W)
- SEMA3A (semaphorin 3A)
- SERPINA1 (serpin family A member 1)
- SERPINE2 (serpin family E member 2)
- SMC1A (structural maintenance of chromosomes 1A)
- STOM (stomatin)
- TGFBI (transforming growth factor beta induced)
- THBS2 (thrombospondin 2)
- THY1 (Thy-1 cell surface antigen)
- TMEM47 (transmembrane protein 47)
- TPM2 (tropomyosin 2)
- TUSC3 (tumor suppressor candidate 3)
- VWA5A (von Willebrand factor A domain containing 5A)
- ZSCAN18 (zinc finger and SCAN domain containing 18)

Down-regulated or lower (113):
- ADO (2-aminoethanethiol dioxygenase)
- ADRB2 (adrenoceptor beta 2)
- ARHGDIB (Rho GDP dissociation inhibitor beta)
- ARL4A (ARF like GTPase 4A)
- ATF3 (activating transcription factor 3)
- AURKA (aurora kinase A)
- AZGP1 (alpha-2-glycoprotein 1, zinc-binding)
- BAG3 (BAG cochaperone 3)
- BAMBI (BMP and activin membrane bound inhibitor)
- BCL10 (BCL10 immune signaling adaptor)
- BMP2 (bone morphogenetic protein 2)
- BMP4 (bone morphogenetic protein 4)
- BTG1 (BTG anti-proliferation factor 1)
- CCN1 (cellular communication network factor 1)
- CCNE2 (cyclin E2)
- CCNF (cyclin F)
- CD24 (CD24 molecule)
- CDC25A (cell division cycle 25A)
- CDCA4 (cell division cycle associated 4)
- CDKN1B (cyclin dependent kinase inhibitor 1B)
- CDKN2AIP (CDKN2A interacting protein)
- CEBPB (CCAAT enhancer binding protein beta)
- CLP1 (cleavage factor polyribonucleotide kinase subunit 1)
- CRISP3 (cysteine rich secretory protein 3)
- CST1 (cystatin SN)
- CXCL14 (C-X-C motif chemokine ligand 14)
- CXCL8 (C-X-C motif chemokine ligand 8)
- CXCR4 (C-X-C motif chemokine receptor 4)
- DBF4 (DBF4-CDC7 kinase regulatory subunit)
- DCLK1 (doublecortin like kinase 1)
- DDIT4 (DNA damage inducible transcript 4)
- DDX28 (DEAD-box helicase 28)
- DDX3Y (DEAD-box helicase 3 Y-linked)
- DNAJB1 (DnaJ heat shock protein family (Hsp40) member B1)
- DNMBP (dynamin binding protein)
- DUSP4 (dual specificity phosphatase 4)
- DUSP5 (dual specificity phosphatase 5)
- DUSP6 (dual specificity phosphatase 6)
- EIF5 (eukaryotic translation initiation factor 5)
- F3 (coagulation factor III, tissue factor)
- FASTKD5 (FASTK mitochondrial RNA regulator 5)
- FEM1C (fem-1 homolog C)
- FOSL1 (FOS like 1, AP-1 transcription factor subunit)
- GADD45B (growth arrest and DNA damage inducible beta)
- GEMIN4 (gem nuclear organelle associated protein 4)
- GSPT2 (G1 to S phase transition 2)
- HES1 (hes family bHLH transcription factor 1)
- ID1 (inhibitor of DNA binding 1)
- IER2 (immediate early response 2)
- IER3 (immediate early response 3)
- IER5 (immediate early response 5)
- INSIG1 (insulin induced gene 1)
- IRS2 (insulin receptor substrate 2)
- IRX5 (iroquois homeobox 5)
- ISG20L2 (interferon stimulated exonuclease gene 20 like 2)
- JUN (Jun proto-oncogene, AP-1 transcription factor subunit)
- JUNB (JunB proto-oncogene, AP-1 transcription factor subunit)
- KDM3A (lysine demethylase 3A)
- KLF10 (KLF transcription factor 10)
- KLF4 (KLF transcription factor 4)
- KLF6 (KLF transcription factor 6)
- KRT14 (keratin 14)
- KRT6B (keratin 6B)
- KYNU (kynureninase)
- LDLR (low density lipoprotein receptor)
- LTF (lactotransferrin)
- MAFB (MAF bZIP transcription factor B)
- MAFF (MAF bZIP transcription factor F)
- MARCKSL1 (MARCKS like 1)
- MAT2A (methionine adenosyltransferase 2A)
- MCL1 (MCL1 apoptosis regulator, BCL2 family member)
- MTF2 (metal response element binding transcription factor 2)
- MYC (MYC proto-oncogene, bHLH transcription factor)
- NAV3 (neuron navigator 3)
- NET1 (neuroepithelial cell transforming 1)
- NFKBIA (NFKB inhibitor alpha)
- NKX3-1 (NK3 homeobox 1)
- NRG1 (neuregulin 1)
- NRIP1 (nuclear receptor interacting protein 1)
- NUP62 (nucleoporin 62)
- PFKFB3 (6-phosphofructo-2-kinase/fructose-2,6-biphosphatase 3)
- PHLDA1 (pleckstrin homology like domain family A member 1)
- PIP (prolactin induced protein)
- PLK2 (polo like kinase 2)
- PTGER4 (prostaglandin E receptor 4)
- RBM15 (RNA binding motif protein 15)
- RHOB (ras homolog family member B)
- RLF (RLF zinc finger)
- RPP38 (ribonuclease P/MRP subunit p38)
- SCGB1D2 (secretoglobin family 1D member 2)
- SCGB2A2 (secretoglobin family 2A member 2)
- SERPINB2 (serpin family B member 2)
- SERTAD2 (SERTA domain containing 2)
- SGK1 (serum/glucocorticoid regulated kinase 1)
- SLC38A2 (solute carrier family 38 member 2)
- SLPI (secretory leukocyte peptidase inhibitor)
- SMAD7 (SMAD family member 7)
- SOX9 (SRY-box transcription factor 9)
- SPRY2 (sprouty RTK signaling antagonist 2)
- SUV39H1 (SUV39H1 histone lysine methyltransferase)
- TACSTD2 (tumor associated calcium signal transducer 2)
- TBP (TATA-box binding protein)
- TGFBR3 (transforming growth factor beta receptor 3)
- TIPARP (TCDD inducible poly(ADP-ribose) polymerase)
- TNPO1 (transportin 1)
- TSC22D2 (TSC22 domain family member 2)
- TUFT1 (tuftelin 1)
- WEE1 (WEE1 G2 checkpoint kinase)
- XBP1 (X-box binding protein 1)
- YRDC (yrdC N6-threonylcarbamoyltransferase domain containing)
- YTHDF1 (YTH N6-methyladenosine RNA binding protein F1)
- ZFP36L1 (ZFP36 like 1 zinc finger CCCH-type)
- ZFP36L2 (ZFP36 like 2 zinc finger CCCH-type)

Set: LJP006 MDAMB231 3H-AZD-5438-10
